Organism: Rattus norvegicus
Source: Enrichr library DrugMatrix
Set type: genes differentially expressed in rat or human cells and tissues after a compound
Resource: https://ntp.niehs.nih.gov/drugmatrix/

Up-regulated or higher (350):
Acly, Rbbp7, Cse1l, Akt1, Ssr2, Gdi2, RGD1563521, Fam120a, Nedd8, Pla1a, Pklr, Cxcl12, Degs1, Cpsf3, Uqcrh, C1qb, Ibsp, Dctpp1, Tsc22d1, Mif, Pnrc2, Hnrnpk, RT1-Da, Psma4, Eef1g,
Tpm2, Rnasek, Rnf7, Cfl1, Cks2, Nkg7, Hspe1, Hmox1, Ahcy, Myh9, Rpl29, Tagln2, Mcm5, Rbis, Phb2, Psmd3, Atp5f1c, Ndufa5, Apoe, Exosc7, Tyrobp, Sub1, Tmed10, Vdac3, Acta2,
Nipsnap3a, Fcgrt, Coa5, Il2rg, Cbfb, Fh, Esd, Sdf2l1, Cdc25b, Rpl10, Capn15, Hnrnpf, Pabir1, Tagln, Psma1, Ldhal1, Slpi, Arhgef3, Arhgap18, Lage3, Adgre5, Rpl39, Ppif, Lcp1, Raly,
Psmb10, Pnp, Rbpms2, Psmb7, Slc48a1, Cox5a, Cycs, Ppa1, Akr1b1, Dstn, Glul, Emc6, Trim28, Mrps5, Ppp1ca, Ndufb5, Ttn, RGD1561181, Adora3, Kcna2, Ggh, Slc40a1, Ccs, Tram1, Ybx1,
Tmed9, Ppp1r18, LOC100910973, Rab5if, Rps7-ps20, Fermt3, Glod5, Mrpl18, Bola3, C1h11orf98, Cbln2, Spcs3, Afg3l2, Hopx, Lrpprc, Hmga2, Lamtor4, Tpm4, Ptprc, Bag1, Exosc4, Polr2f, Cnpy3, Psme1, Src,
Pttg1ip, Nubp1, Pgam1, Prph, Ctss, C1qbp, C1qc, Bcap31, Rpl23, Ipo7, Pfdn1, Atp5po, Npy, Psma6, LOC120101643, Pecr, Nme2, Vmp1, Cd63, LOC100912041, Hsbp1, Ghdc, Coq3, Zfp638, Fgl2,
Selenow, Lcp2, Plac8, Snrpel1, Usp5, Rexo2, Septin5, Nudc, Shmt2, Vcam1, Prps1, Mrto4, Wdr12, Arap1, Tnc, P2rx1, Wdr83os, Banf1, Gsta2, Pgls, Gabarap, Ilk, Cs, Dynll1, Nptxr,
Ostf1, P4hb, Fgf9, Ndfip1, Popdc2, Cdv3l1, Cltc, Selenop, Psme3, Khk, Llph-ps1, Bzw1, Ywhah, Rack1, Atp1b3, Ube2e2, Rpl35a, Prdx1, Uqcrc2, Abhd8, Desi2, Fcmr, Gspt1, Nedd4, Pitpna,
Rpl32, Kars1, Mrps30, Npc2, Acaa2, Canx, Hmgn1, Micos10, Rps10, Gpnmb, Mrpl17, Fabp4, Rbm3, Cotl1, Srgn, Itpa, Eif4a1, Vwf, Tmed2, Atp5mc1, Eif3g, Chchd3, Ndufb10, Nnt, Ccl6,
Ppp2r1b, Ccng1, Taldo1, Ruvbl1, Sod1, Pfdn5, Atp5f1a, Slc25a3, Ctla2a, Cmtm7, Ifngr1, Btf3, Lgals3bp, Inhbe, Mxd4, Bud23, Manf, Copa, Srm, Hspa8, Smad5, Pycr2, Acy1, Nudt21, Hrg,
Fhl1, Macroh2a1, Gtf2h5, Lyz2, Selenof, Prg2, Fcna, Col4a1, Ctsz, Nme1, Sf3b3, Rpl6, Sh3bgrl3, Mmp2, Parl, Pcbp1, Tacr1, Bola1, Eef1b2, Pycard, Mpc1, Rpl12, RBMXRT, F5, Shisa5,
Pdlim1, Gja1, Gatad1, Tcp1, Mtarc2, Cd48, Ptcd3, Hprt1, Cd74, Arhgdib, Ciao2a, Chtopl1, Scamp2, Rpsa, Timm13, Dnase1l3, Sparc, Aldh18a1, Rsl1d1, Samm50, Tgfbr1, Tln1, Smpd1, Ndufb7, Lrba,
Spp1, Fam76a, Rasa3, Atp5pb, Cuta, Rps17, Pcna, Cavin2, Hnrnpa1, Smco4, Eef2, Sdf4, Atp5mf, Ldha, Tpt1, Npm1, Dhrs1, Rps5, Atp5f1d, Hspa5, Nlgn2, Kdelr2, Cox7b, Ran, Ppp1cc,
Csrp1, Rps19, Rad23b, Tmem176a, C1qa, Papss1, Hk1, Adss2, Mdh2, Tmem14c, Gp5, Tmem223, Sod2, Atp5mc3, Snx2, Rpl10a, Septin2, Cops9, Pdcd6ip, Rab11b, Txn1, Atp5mc2, Dusp2, Cops4, Clec4a3

Down-regulated or lower (250):
Abcb10, Abcb6, Abtb1, Acsl4, Akr1a1, Alad, Alas2, Als2cl, Anp32a, Anp32e, Anxa1, Ap1s2, Ap2m1, Arf5, Arhgap11a, Arl4a, Arl5c, Arrb2, Asns, Atg101, Atosb, Atp2b1, Atp6v0b, B3GNT1, Bach1,
Baz1b, Bcas2, Bnip3l, Bpgm, Brpf1, Bsdc1, Btg2, Ca2, Calm3, Carhsp1, Cbx5, Ccna2, Cd36, Cdc45, Cdc50a, Cdk1, Cdkn2c, Cdkn3, Cdr2, Ceacam1, Cenpt, Cib1, Cic, Ckap5, Clk3,
Clk4, Cndp1, Cnot8, Cnppd1, Col1a1, Commd8, Cpeb4, Cpne3, Creg1, Cxxc5, Cyb561a3, Cyb5a, Ddx6, Dek, Dennd4b, Dennd5a, Dhrs11, Dnajc9, Dus1l, Dut, Eif2ak1, Eif5, Emb, Ezh1, Fam111a,
Fam117a, Fam174a, Fbl, Fbxo7, Fcnb, Fech, Fen1, Flna, Fn3k, Fth1, Fundc1, Furin, Gadd45a, Gata1, Gclm, Gda, Git2, Glcci1, Gpcpd1, Gpsm2, Gpsm3, Grk2, Gtpbp2, Gusb, Gypc,
H1f0, H2az2, Haus4, Hbs1l, Hectd1, Hemgn, Hipk1, Hmbs, Hmgb2, Hnrnpm, Ifrd2, Igfbp5, Incenp, Ints13, Ip6k1, Jchain, Kat2b, Kcnn4, Kel, Kif15, Kifc1, Kmt5a, Lcn2, Lig1, Lig4,
LOC120102456, LOC366772, Lsm14a, Lsm5, Lyl1, Maf1, Marchf6, Mcm4, Mdc1, Med25, Memo1, Mgst1, Mier1, Minpp1, Mki67, Mknk1, Mkrn1, Mmp14, Mmp9, Mob2, Mpp1, Mpst, Mrps35, Msl2, Myadm,
Mybl2, Myo9b, Ncaph2, Ndel1, Nedd4l, Nfe2, Numa1, Nup210, Optn, Pan3, Pip4k2a, Plbd1, Pola2, Ppp1cb, Prc1, Prdx2, Psmd13, Psme4, Puf60, Pum1, Racgap1, Rassf5, Rbbp6, Rbm10, Rbm22,
Rec114, RGD1564906, Rhog, Rmnd5a, Rnf10, Rnf19a, Rps11, Rps15, Rps3a, Rps8, Rsad2, S100a4, Sdcbp, Selenbp1, Serbp1, Serp1, Sertad2, Sf3b2, Slc16a1, Slc30a9, Slc4a1, Smap2, Smox, Snw1, Snx3,
Sp4, Spc24, Srrm2, Srsf5, Stk10, Stmn1, Stmp1, Stradb, Swi5, Syk, Taf4, Tardbp, Tcf19, Tcp11l2, Tfrc, Tjap1, Tk1, Tmcc2, Tmpo, Top1, Tor1aip1, Trak2, Trappc1, Triobp, Tsc22d4,
Tspan8, Tuba1b, Tubb4b, Tubb5, Ube2b, Ube2r2, Ubqln4, Ucp2, Urod, Use1, Usp32, Usp33, Usp7, Vim, Vsir, Wbp2, Wnk1, Xpo7, Ybx3, Ypel3, Ypel4, Zbtb7a, Zeb1, Zfand6, Zfp36l2

Gene list: Camptothecin-2.5 mg/kg in Saline-Rat-Bone marrow-1d
